Organism: Homo sapiens
Source: KEA3, L1000FWD kinase drug targets library
Content: genes that change under drugs that target the kinase (L1000)

Genes (425):
A2M, ACAD8, ACOT13, ACTG2, ADCY7, ADRA2A, AEBP1, AGR2, AKAP12, AKR1C3, ALDH1A1, ALDH2, ANXA3, APLP2, APOA1, APOBEC3G, APOLD1, ARAP2, AREG, ARHGAP32, ARHGDIB, ARHGEF4, ARHGEF6, ARL6IP5, ARMCX1,
ARPP19, ASCC3, ATP1A1, ATP2B1, ATP9A, ATXN1, AZU1, BAALC, BCAS3, BCL11A, BCL6, BEX1, BEX3, BGN, BHMT, BICD2, C7, CADM1, CAP2, CAPG, CAPZA1, CAST, CCL20, CCN2, CCNB1,
CD163, CD36, CD59, CD74, CD81, CD99, CDC42SE1, CDK14, CDK19, CDKN1C, CDKN2C, CDS1, CEACAM5, CEP43, CEP57, CERS2, CES1, CFD, CHAC1, CHGA, CHN1, CHST15, CILP, CLCA2, CLDN8,
CLIC3, CLU, COL10A1, COL15A1, COL3A1, COL5A2, COMP, CPE, CRYBG1, CSRP1, CSRP2, CTSB, CTSG, CTSH, CTSZ, CX3CR1, CXADR, CXCL13, CXCL14, CXCL5, CXCL8, CYB5R2, CYP2B7P, CYP4B1, DAPK1,
DCN, DCUN1D4, DDAH1, DEFB1, DENND1B, DNAJB1, DNASE1L3, DOK4, DPM3, DPYSL3, DRAM1, DRC9, DSC3, DST, EBP, EFEMP1, EFEMP2, EFS, EGFL6, EI24, EIF4B, EIF5A, ELANE, ELMO1, ELP1,
ENC1, ENPP2, EPB41L3, EPS8L2, EXT1, EZH2, EZR, F2RL1, FABP4, FAH, FAM171A1, FBLN1, FBLN5, FCGBP, FDXR, FEZ2, FGF13, FGFR4, FHL1, FN1, FOXO1, FSD1, FST, FXYD5, FZD10,
FZD6, GABBR2, GAD1, GALNT3, GALNT6, GAREM1, GAS7, GATAD1, GBE1, GBP1, GDF15, GGH, GK, GLRX5, GLUL, GNA15, GNAI1, GNAS, GNLY, GNPTAB, GOLM1, GPC4, GPD1L, GREM1, GSTP1,
GSTZ1, GUCA2A, GZMA, GZMB, HAPLN1, HBB, HDAC9, HEY1, HLA-DPA1, HLA-DRA, HLA-DRB1, HMG20B, HOMER2, HOPX, HOXC6, HS3ST1, HSD11B2, HSP90B1, HSPA6, IFI16, IFI27, IFI30, IFI6, IFIT1, IFITM1,
IFITM2, IFITM3, IFT27, IGF2BP3, IGF2R, IGHM, IGL, IKZF1, IL32, IL6R, IMPDH2, IQGAP1, ISLR, ITFG1, ITGA6, ITGBL1, JARID2, KANK1, KAT6B, KCNJ15, KCNJ2, KLF4, KLF9, KLHDC2, KLRF1,
LCK, LDHB, LEF1, LGALS8, LHX2, LIMS1, LPL, LTBP1, LYZ, MAF, MALL, MAMLD1, MAP2K3, MAP2K5, MARCO, MBOAT7, MCTP1, MECOM, METAP2, MICAL2, MLLT11, MMP8, MPO, MS4A12, MUC5B,
MX2, MXRA7, MYBPC1, MYCN, MYO5C, NAP1L1, NAV2, NBL1, NEAT1, NEDD9, NEK7, NFATC3, NGRN, NLGN4X, NLRP2, NNMT, NPDC1, NSG1, NT5DC2, NTRK2, NUDT4, NUPR1, OBI1, OBSL1, OGN,
OLFML3, OSR2, P4HTM, PAFAH1B1, PCCA, PCOLCE2, PCP4, PCSK1N, PDE1A, PDE2A, PDLIM1, PDXK, PEX3, PGC, PHLDA1, PI3, PIH1D1, PIK3IP1, PIK3R1, PIN4, PKIG, PLA2G2A, PLAAT4, PLCB1, PLPP2,
PLPP3, PLVAP, PNISR, POPDC3, POU2AF1, PPFIBP1, PPP1R3C, PRDX4, PRF1, PRG2, PRNP, PROM1, PRPF4, PRSS3, PRTN3, PSMD5, PTGER3, PTGIS, PTMA, PTPN13, PWP1, PXDN, RAB31, RAB8B, RAD23B,
RAI2, RARRES1, RARRES2, RBBP8, RBL2, RBM26, RBP1, RBPMS, RCAN1, RCBTB2, REXO2, RGS5, RHOB, RNF13, ROBO1, RPA3, RRAGD, RRAS2, RRM1, S100A10, SACM1L, SAT1, SATB2, SC5D, SCG2,
SCG5, SCGB1A1, SELE, SEMA3C, SEPTIN6, SERINC5, SERPINB3, SERPINB5, SERPINB9, SERPINH1, SERPINI1, SET, SFRP4, SHMT2, SIRT3, SLC11A2, SLC1A4, SLC39A14, SLC4A4, SLC7A1, SMAD7, SORBS2, SORL1, SORT1, SOX11,
SPART, SPEN, SPON1, SRD5A1, SRPX2, SRSF11, SRSF6, STC1, STXBP2, SV2A, TAGLN, TBX3, TFF3, TGFB1I1, TGFBI, TGOLN2, THBS2, TIA1, TKTL1, TLK2, TMBIM1, TMCC1, TMEM47, TMPO, TNC,
TNS3, TPD52L1, TRAF5, TRIM22, TSKU, TSPAN12, TSPAN3, TSPAN7, UBE2N, UBQLN2, USP13, VAMP8, VCAN, VWA5A, WDR7, WIPI1, WSCD1, WT1, XPNPEP1, YTHDF1, ZC3HAV1, ZIC1, ZMYM2, ZNF318, ZNF91

Set: ATM.PIK3CA.PIK3CB.PIK3CD.PRKDC CPC015 A549 24H:BRD-K02404261-001-07-6:10
